Organism: Mus musculus
Source: Enrichr library RNAseq Automatic GEO Signatures Mouse
Set type: genes differentially expressed between conditions of a GEO RNA-seq study

Up-regulated or higher (250):
Cish, Ighv1-76, Adamts14, Gzmc, Itgb2l, Ighg3, Gzmm, Ear1, Fcrl6, Cpne7, Gpc1, Gm44511, Prg2, Mbp, Pear1, Gm8054, Ntrk2, B3gnt7, Gm5879, Cdh11, Igkv14-126, Il31ra, Klre1, F2rl2, Ighv4-1, Gm5148,
Tcf7, Klrb1, Klrk1, Sesn3, Nsg2, L1cam, Ighv2-9, Gm6177, Klrb1a, Ngp, Crtam, Gpr183, Cxcr4, Hid1, Ighv1-80, Ncam1, Lamp3, Dyrk3, Plp2, Gm12816, Adh6b, Igkv6-32, Rpl17-ps1, Zfp874b, 4930438A08Rik,
Klrc1, Klra1, Cdh3, Prag1, Gm15772, Gfi1b, Gdf11, Ighv2-3, Ighg2c, Spry2, Hvcn1, Igkc, Tecr, Mmrn1, Ighv11-2, Xcl1, Trav4-4-dv10, B4galnt1, Gpr132, Igkv3-11, Igkv15-103, Ltf, Kndc1, Bmp7, Cd200r2,
Gm10335, 4930523C07Rik, Nrgn, Ighv2-5, Gm45208, Klrb1f, Retnlg, Adamtsl1, Ctsg, Ighv1-71, Trdv4, Ptpn4, Gm11263, Chrne, Acp3, Gata3, Igkv8-34, Igkv4-53, Tktl1, Cma1, Dkkl1, Tnfsf8, Igkv12-89, Rpl7a-ps5, Rpl19-ps1,
Usp11, Kcne3, Tnk2, Klra5, Ighv1-39, Chd5, Tmem119, Atp1a3, Ky, Flnc, Msln, Chpf, Upk3b, Mzb1, Ikzf4, Sun2, Marco, Ltb, Trdv2-2, Prr36, Il7r, Usp20, Gm7803, Hrh4, Ssbp2,
Dennd4a, Slc9a7, Sulf2, Fn1, Atp2a3, Tespa1, Anxa8, Gm10155, Galnt12, Cyp7a1, Klhl6, Igkv12-46, Ramp1, Styk1, Camp, Dedd2, Foxp3, Tnni1, Gm9294, Igkv4-71, Igkv5-48, Foxred2, Gpr34, Il18rap, Klra9,
Efcab9, Ca2, Klra6, Il2, Padi2, Gm9522, Rbpj, Ccl21a, Eya2, Trgc4, Gm10073, Il2ra, Prr5, Stat4, Slc17a6, St8sia4, Cldn10, Klrb1c, Cyp1b1, Il12rb2, Gpr55, Htra1, Bnip3l-ps, Zfp831, Slc25a53,
Cd37, Klrc3, Scml4, B3galt5, Cps1, Pacs1, Col8a2, Rps2-ps5, Pde3b, Card6, Ccm2, Il2rb, Il9r, Rundc3b, Cited4, Fcrl5, Smad3, Dnm3, Ccdc136, Zfp184, Itga1, Vipr2, Ighg2b, Ighv2-6, Arhgef18,
Lrrn4, Igkv6-20, Igkv4-72, Rabgap1l, Or1o3, Klf4, Cdyl2, Klrd1, Slc28a2b, Klra7, Ctsw, Trdc, Pdcd4, AC125149.2, Itgb3, Tbx21, Cracdl, C1qtnf6, Rnf43, Igkv5-43, Rln3, Igkv5-39, Tnfsf14, Klri2, Ncr1,
Cd177, Atp8a2, Cacng8, Klrb1b, Txk, Sulf1, Fcnb, Ctse, Itgax, Patz1, Clnk, Fndc1, Trav15-1-dv6-1, Eaf2, Gm5541, F2rl1, Adgrd1, Samd3, Rps15a-ps4, Ighv9-3, Cldn15, Jchain, Bcl2, H2-Q6

Down-regulated or lower (250):
Rbbp8, Sec63, Rabl6, Nrg1, Oasl2, Prdx5, Tmed1, Mvp, Marcksl1, RP24-176A1.3, Ctnnbip1, Atp6v0b, Rnf149, Ddx1, Ptgs2, Clec4a3, Mpc1-ps, C9orf72, Blvra, Ifi211, Tmf1, Ccdc86, Fkbp2, H1f0, Aldh3b1,
Coa7, Msr1, Serpinb12, Ifitm2, Hdc, Rab11b-ps2, Col16a1, Dync1li2, Hoxa1, Rasl11a, Camk2n2, Rai14, Cpne2, Cltb, Hip1, Areg, Rab3il1, Ifi204, Casp12, Aldh9a1, Ufsp2, Dnph1, Lars1, Gatm, Aif1,
A4galt, C5ar1, Dnajc12, Plau, Tnfaip2, Ufm1, Ugdh, C130050O18Rik, Ncs1, Capza2, Ssbp4, Scamp1, Slc7a11, App, Gbp3, Amdhd2, Rmdn3, Tpr, Cd38, Srp54a, Skap2, Rab5c, Gbp8, Pdia3, Nap1l2,
Gvin4, Dstn, Gm9726, Fcgr2b, Nlrp3, Cnn3, Slc30a9, Hk3, Akap10, Igsf6, Abcc4, Gm2635, Nipa2, Septin2, Unc13b, Slfn4, Timp1, Cars1, Parp12, Vmn1r65, Hck, Cd300lf, Rnf170, Hspa9, Plcl1,
Tomt, Snx2, Pex11a, Trpm4, Tpst1, Eea1, Adam9, Znf41-ps, Lap3, Rnpep, Usp33, Sgk3, Eci2, Steap4, Kif3b, Lamc2, Nfkbiz, F830016B08Rik, Pcm1, Il22ra2, Mfsd1, Rab5a, Ext1, Gcsh, Hsp90b1,
Washc5, Dclre1a, Mt1, Ugp2, Acer3, Ifitm3, Mrgpra2a, Csf2rb2, Slc15a2, Rab32, Plin2, Ube2d-ps, Gm5150, Drc4, Gm15501, Nos1, Etv4, Zfp991, Cyp20a1, Shtn1, Pdia6, Cxcl2, Dhx58, Ifih1, Kat2b,
Klhl2, Ltbr, Fus, Rtp4, Lgals8, Tgm2, Cysltr1, Stard6, Gm5970, Rab7b, Cndp2, Cept1, Ireb2, Hdlbp, Smox, Uap1l1, Ctsc, Fcgr1, Ddx3y, Uba5, Sass6, Morf4l2, Gm20695, Pgf, Mt2,
Kif1a, Gm4204, Rtkn, Gpr146, Sectm1a, Ube2l6, Ltv1, Ppp5c, Fsbp, Ctbp2, Map3k15, Naprt, Gm15470, Stx12, Atad3a, Shmt1, Id1, Gm14760, Smyd5, Dab2, Trap1, Sfxn5, H2-T24, Anapc15, Myoz1,
Iigp1c, Pnpt1, Gm20691, Dennd10, Snx6, Dmxl2, Bend3, Lrg1, Zc3h12a, Mc1r, Gm15429, Magt1, Gm8055, Hook2, Ribc1, Maff, Camkk1, Klra2, Prdx1, Gm10182, Tcp11l1, 2310034G01Rik, Ier3, Gm11847, Csf2rb,
BC023105, Trim30b, Pla2g4a, Isoc2a, Spp1, Pam16l, Apex1, Pstpip2, Mmp19, Hcar2, Nampt, Ralb, Mlkl, Rrbp1, Fbxw17, Vill, Ccdc22, Oas1g, Myof, Rdx, Atp10b, Sanbr, Wdr46, Alpk1, Entpd3

Gene list: Cd45 Groups Hydrodynamic Transfections GSE120163 2
Study: GSE120163
